Organism: Mus musculus (genes given as human orthologs)
Source: Harmonizome dataset RummaGEO Drug Perturbation Signatures
Set type: drug perturbation
Association: gene-drug perturbation associations by differential expression of gene following drug perturbation
Measurement: gene expression by RNA-seq

Increased expression (93):
- AADAT (aminoadipate aminotransferase)
- ABCC3 (ATP binding cassette subfamily C member 3)
- ABCC4 (ATP binding cassette subfamily C member 4 (PEL blood group))
- ACOT7 (acyl-CoA thioesterase 7)
- ACSF2 (acyl-CoA synthetase family member 2)
- ACSS1 (acyl-CoA synthetase short chain family member 1)
- ANGPTL2 (angiopoietin like 2)
- ANKRD31 (ankyrin repeat domain 31)
- APOC1 (apolipoprotein C1)
- APOE (apolipoprotein E)
- ARVCF (ARVCF delta catenin family member)
- ASRGL1 (asparaginase and isoaspartyl peptidase 1)
- ATP13A4 (ATPase 13A4)
- ATP5MC2 (ATP synthase membrane subunit c locus 2)
- BAAT (bile acid-CoA:amino acid N-acyltransferase)
- BEX4 (brain expressed X-linked 4)
- C2orf80 (chromosome 2 open reading frame 80)
- CALB1 (calbindin 1)
- CBR1 (carbonyl reductase 1)
- CCDC180 (coiled-coil domain containing 180)
- CCL19 (C-C motif chemokine ligand 19)
- CD74 (CD74 molecule)
- CDH6 (cadherin 6)
- CFL1 (cofilin 1)
- CLIC6 (CLIC family member 6)
- CPN1 (carboxypeptidase N subunit 1)
- CPNE2 (copine 2)
- DAPK2 (death associated protein kinase 2)
- DHRS7 (dehydrogenase/reductase 7)
- DIO1 (iodothyronine deiodinase 1)
- DNASE1L3 (deoxyribonuclease 1L3)
- ELOVL6 (ELOVL fatty acid elongase 6)
- FABP1 (fatty acid binding protein 1)
- FCMR (Fc mu receptor)
- FOXQ1 (forkhead box Q1)
- GAS1 (growth arrest specific 1)
- GC (GC vitamin D binding protein)
- GGH (gamma-glutamyl hydrolase)
- GSTO1 (glutathione S-transferase omega 1)
- GYPC (glycophorin C (Gerbich blood group))
- HACL1 (2-hydroxyacyl-CoA lyase 1)
- HLA-DQA1 (major histocompatibility complex, class II, DQ alpha 1)
- HSD17B14 (hydroxysteroid 17-beta dehydrogenase 14)
- IFI27L2 (interferon alpha inducible protein 27 like 2)
- IGF2 (insulin like growth factor 2)
- IGSF9 (immunoglobulin superfamily member 9)
- IL18BP (interleukin 18 binding protein)
- IRF7 (interferon regulatory factor 7)
- KLKB1 (kallikrein B1)
- KYNU (kynureninase)
- LGALS12 (galectin 12)
- LGALS3BP (galectin 3 binding protein)
- MAOA (monoamine oxidase A)
- MGAT4A (alpha-1,3-mannosyl-glycoprotein 4-beta-N-acetylglucosaminyltransferase A)
- MGLL (monoglyceride lipase)
- MMD (monocyte to macrophage differentiation associated)
- MYH1 (myosin heavy chain 1)
- MYOM2 (myomesin 2)
- NAAA (N-acylethanolamine acid amidase)
- NAALADL1 (N-acetylated alpha-linked acidic dipeptidase like 1)
- NAP1L5 (nucleosome assembly protein 1 like 5)
- OAT (ornithine aminotransferase)
- OGDHL (oxoglutarate dehydrogenase L)
- PADI2 (peptidyl arginine deiminase 2)
- PCOLCE2 (procollagen C-endopeptidase enhancer 2)
- PJVK (pejvakin)
- PLA2G7 (phospholipase A2 group VII)
- PLAAT3 (phospholipase A and acyltransferase 3)
- PLBD1 (phospholipase B domain containing 1)
- PRAP1 (proline rich acidic protein 1)
- PRLR (prolactin receptor)
- PSMB8 (proteasome 20S subunit beta 8)
- RAB3B (RAB3B, member RAS oncogene family)
- RFX4 (regulatory factor X4)
- RTP4 (receptor transporter protein 4)
- SFRP1 (secreted frizzled related protein 1)
- SGPP2 (sphingosine-1-phosphate phosphatase 2)
- SLC12A3 (solute carrier family 12 member 3)
- SLC17A2 (solute carrier family 17 member 2)
- SLC18A1 (solute carrier family 18 member A1)
- SLC39A5 (solute carrier family 39 member 5)
- SLC5A6 (solute carrier family 5 member 6)
- STAB2 (stabilin 2)
- STAT1 (signal transducer and activator of transcription 1)
- STRA6 (signaling receptor and transporter of retinol STRA6)
- SYTL4 (synaptotagmin like 4)
- TAP1 (transporter 1, ATP binding cassette subfamily B member)
- TMPRSS6 (transmembrane serine protease 6)
- TMSB10 (thymosin beta 10)
- TRH (thyrotropin releasing hormone)
- TSPAN7 (tetraspanin 7)
- USP18 (ubiquitin specific peptidase 18)
- WDFY4 (WDFY family member 4)

Decreased expression (133):
- UGT8 (UDP glycosyltransferase 8)
- C2orf72 (chromosome 2 open reading frame 72)
- IRF6 (interferon regulatory factor 6)
- SDC2 (syndecan 2)
- CHST7 (carbohydrate sulfotransferase 7)
- AIFM3 (AIF family member 3)
- PIGR (polymeric immunoglobulin receptor)
- DLEU7 (deleted in lymphocytic leukemia 7)
- ADH1C (alcohol dehydrogenase 1C (class I), gamma polypeptide)
- CSAD (cysteine sulfinic acid decarboxylase)
- CSGALNACT1 (chondroitin sulfate N-acetylgalactosaminyltransferase 1)
- MTURN (maturin, neural progenitor differentiation regulator homolog)
- TM7SF3 (transmembrane 7 superfamily member 3)
- PROC (protein C, inactivator of coagulation factors Va and VIIIa)
- SLC17A1 (solute carrier family 17 member 1)
- GABBR2 (gamma-aminobutyric acid type B receptor subunit 2)
- HRG (histidine rich glycoprotein)
- PDZRN3 (PDZ domain containing ring finger 3)
- ADAM11 (ADAM metallopeptidase domain 11)
- PI4KA (phosphatidylinositol 4-kinase alpha)
- APOH (apolipoprotein H)
- HSD17B2 (hydroxysteroid 17-beta dehydrogenase 2)
- IGF2BP1 (insulin like growth factor 2 mRNA binding protein 1)
- ACSM3 (acyl-CoA synthetase medium chain family member 3)
- PCDH1 (protocadherin 1)
- SERPINF2 (serpin family F member 2)
- SELENOP (selenoprotein P)
- EPHX2 (epoxide hydrolase 2)
- SUGCT (succinyl-CoA:glutarate-CoA transferase)
- NLRP6 (NLR family pyrin domain containing 6)
- CYP7B1 (cytochrome P450 family 7 subfamily B member 1)
- GCLM (glutamate-cysteine ligase modifier subunit)
- ASPG (asparaginase)
- ATP11A (ATPase phospholipid transporting 11A)
- DEGS1 (delta 4-desaturase, sphingolipid 1)
- FMO5 (flavin containing dimethylaniline monoxygenase 5)
- SLC22A6 (solute carrier family 22 member 6)
- IL34 (interleukin 34)
- GDF11 (growth differentiation factor 11)
- LAP3 (leucine aminopeptidase 3)
- GHDC (GH3 domain containing)
- TCERG1L (transcription elongation regulator 1 like)
- CPQ (carboxypeptidase Q)
- DEGS2 (delta 4-desaturase, sphingolipid 2)
- FGF1 (fibroblast growth factor 1)
- CPE (carboxypeptidase E)
- ALDH9A1 (aldehyde dehydrogenase 9 family member A1)
- SIPA1L1 (signal induced proliferation associated 1 like 1)
- TM4SF4 (transmembrane 4 L six family member 4)
- CBS (cystathionine beta-synthase)
- PANK1 (pantothenate kinase 1)
- CLDN18 (claudin 18)
- ACOX3 (acyl-CoA oxidase 3, pristanoyl)
- DNAJC22 (DnaJ heat shock protein family (Hsp40) member C22)
- MEP1A (meprin A subunit alpha)
- TBC1D13 (TBC1 domain family member 13)
- HUNK (hormonally up-regulated Neu-associated kinase)
- APCS (amyloid P component, serum)
- LDHD (lactate dehydrogenase D)
- FTCD (formimidoyltransferase cyclodeaminase)
- AMACR (alpha-methylacyl-CoA racemase)
- NEUROG2 (neurogenin 2)
- WWP1 (WW domain containing E3 ubiquitin protein ligase 1)
- CRYZ (crystallin zeta)
- BCAT1 (branched chain amino acid transaminase 1)
- GLIS1 (GLIS family zinc finger 1)
- ACY3 (aminoacylase 3)
- TTR (transthyretin)
- SLCO3A1 (solute carrier organic anion transporter family member 3A1)
- CYP4B1 (cytochrome P450 family 4 subfamily B member 1)
- ETNPPL (ethanolamine-phosphate phospho-lyase)
- CCDC6 (coiled-coil domain containing 6)
- AQP1 (aquaporin 1 (Colton blood group))
- ANXA13 (annexin A13)
- CNDP2 (carnosine dipeptidase 2)
- PROK1 (prokineticin 1)
- CD36 (CD36 molecule (CD36 blood group))
- AZGP1 (alpha-2-glycoprotein 1, zinc-binding)
- AGPS (alkylglycerone phosphate synthase)
- PRKD3 (protein kinase D3)
- UGT3A1 (UDP glycosyltransferase family 3 member A1)
- TIAM2 (TIAM Rac1 associated GEF 2)
- ITIH2 (inter-alpha-trypsin inhibitor heavy chain 2)
- ERC2 (ELKS/RAB6-interacting/CAST family member 2)
- OSBPL5 (oxysterol binding protein like 5)
- CD302 (CD302 molecule)
- PROB1 (proline rich basic protein 1)
- USP20 (ubiquitin specific peptidase 20)
- PPP1R21 (protein phosphatase 1 regulatory subunit 21)
- TMIGD1 (transmembrane and immunoglobulin domain containing 1)
- CROT (carnitine O-octanoyltransferase)
- ITIH1 (inter-alpha-trypsin inhibitor heavy chain 1)
- FUCA2 (alpha-L-fucosidase 2)
- PRCP (prolylcarboxypeptidase)
- AGT (angiotensinogen)
- FBXL2 (F-box and leucine rich repeat protein 2)
- C1QTNF3 (C1q and TNF related 3)
- MYO15B (myosin XVB)
- ANKRD29 (ankyrin repeat domain 29)
- EEF1AKMT3 (EEF1A lysine methyltransferase 3)
- PRKAG3 (protein kinase AMP-activated non-catalytic subunit gamma 3)
- CYP2E1 (cytochrome P450 family 2 subfamily E member 1)
- ADAMTS15 (ADAM metallopeptidase with thrombospondin type 1 motif 15)
- ZDHHC2 (zDHHC palmitoyltransferase 2)
- PSAP (prosaposin)
- ARHGAP15 (Rho GTPase activating protein 15)
- RNF145 (ring finger protein 145)
- GLT1D1 (glycosyltransferase 1 domain containing 1)
- ACOT12 (acyl-CoA thioesterase 12)
- PALS2 (protein associated with LIN7 2, MAGUK p55 family member)
- C7orf57 (chromosome 7 open reading frame 57)
- TREH (trehalase)
- SLC6A9 (solute carrier family 6 member 9)
- SPMIP3 (sperm microtubule inner protein 3)
- SLCO4C1 (solute carrier organic anion transporter family member 4C1)
- ALDH8A1 (aldehyde dehydrogenase 8 family member A1)
- WDR81 (WD repeat domain 81)
- CERS6 (ceramide synthase 6)
- GALNS (galactosamine (N-acetyl)-6-sulfatase)
- MOGAT1 (monoacylglycerol O-acyltransferase 1)
- MTREX (Mtr4 exosome RNA helicase)
- SLC7A13 (solute carrier family 7 member 13)
- MPPED1 (metallophosphoesterase domain containing 1)
- ACSS2 (acyl-CoA synthetase short chain family member 2)
- FCAMR (Fc alpha and mu receptor)
- PLOD2 (procollagen-lysine,2-oxoglutarate 5-dioxygenase 2)
- CADM1 (cell adhesion molecule 1)
- FAM163A (family with sequence similarity 163 member A)
- PDE6A (phosphodiesterase 6A)
- CHST11 (carbohydrate sulfotransferase 11)
- ARMC12 (armadillo repeat containing 12)
- SLC13A5 (solute carrier family 13 member 5)
- LRRC15 (leucine rich repeat containing 15)

Set: GSE172020_1_v_2_testosterone_mouse
wt vehicle strain c57bl/6j kidney wild type vs lmon vehicle strain c57bl/6j kidney arlmon/ (RummaGEO, )
Study: GSE172020
Link: https://rummageo.com/term-search?q=GSE172020
